Organism: Homo sapiens
Source: Enrichr library Proteomics Drug Atlas 2023
Set type: proteins whose abundance changes after treatment with a compound
Resource: https://www.nature.com/articles/s41587-022-01539-0

Up-regulated or higher (148):
- ADM (adrenomedullin)
- AKT1S1 (AKT1 substrate 1)
- ANKRD36 (ankyrin repeat domain 36)
- ANLN (anillin, actin binding protein)
- APOE (apolipoprotein E)
- ARHGAP19 (Rho GTPase activating protein 19)
- ASPM (assembly factor for spindle microtubules)
- ATF3 (activating transcription factor 3)
- AURKA (aurora kinase A)
- AURKB (aurora kinase B)
- AZGP1 (alpha-2-glycoprotein 1, zinc-binding)
- BHLHE40 (basic helix-loop-helix family member e40)
- BIRC5 (baculoviral IAP repeat containing 5)
- C1QTNF3 (C1q and TNF related 3)
- CCDC158 (coiled-coil domain containing 158)
- CCDC66 (coiled-coil domain containing 66)
- CCDC73 (coiled-coil domain containing 73)
- CCN1 (cellular communication network factor 1)
- CCN2 (cellular communication network factor 2)
- CCNB1 (cyclin B1)
- CDCA2 (cell division cycle associated 2)
- CDCA8 (cell division cycle associated 8)
- CDKN1A (cyclin dependent kinase inhibitor 1A)
- CDT1 (chromatin licensing and DNA replication factor 1)
- CENPE (centromere protein E)
- CENPF (centromere protein F)
- CILP2 (cartilage intermediate layer protein 2)
- CKAP2 (cytoskeleton associated protein 2)
- CLU (clusterin)
- COL14A1 (collagen type XIV alpha 1 chain)
- COL1A1 (collagen type I alpha 1 chain)
- CPA4 (carboxypeptidase A4)
- CST3 (cystatin C)
- CST6 (cystatin E/M)
- DHRS2 (dehydrogenase/reductase 2)
- DNAH6 (dynein axonemal heavy chain 6)
- EPDR1 (ependymin related 1)
- EWSR1 (EWS RNA binding protein 1)
- EXT1 (exostosin glycosyltransferase 1)
- F13A1 (coagulation factor XIII A chain)
- F2 (coagulation factor II, thrombin)
- F3 (coagulation factor III, tissue factor)
- F5 (coagulation factor V)
- FDXACB1 (ferredoxin-fold anticodon binding domain containing 1)
- FGB (fibrinogen beta chain)
- FN1 (fibronectin 1)
- FOSL1 (FOS like 1, AP-1 transcription factor subunit)
- FSTL1 (follistatin like 1)
- FTH1 (ferritin heavy chain 1)
- GEM (GTP binding protein overexpressed in skeletal muscle)
- GSTA1 (glutathione S-transferase alpha 1)
- GTSE1 (G2 and S-phase expressed 1)
- H1-0 (H1.0 linker histone)
- HBA1 (hemoglobin subunit alpha 1)
- HJURP (Holliday junction recognition protein)
- HSPA8 (heat shock protein family A (Hsp70) member 8)
- IFFO1 (intermediate filament family orphan 1)
- IFFO2 (intermediate filament family orphan 2)
- IGFBP2 (insulin like growth factor binding protein 2)
- IGFBP3 (insulin like growth factor binding protein 3)
- IGFBP5 (insulin like growth factor binding protein 5)
- IGFBP6 (insulin like growth factor binding protein 6)
- INCENP (inner centromere protein)
- INHBA (inhibin subunit beta A)
- ITM2B (integral membrane protein 2B)
- JAGN1 (jagunal vesicle mediated transporter 1)
- JUN (Jun proto-oncogene, AP-1 transcription factor subunit)
- KIF11 (kinesin family member 11)
- KIF18A (kinesin family member 18A)
- KIF20A (kinesin family member 20A)
- KIF23 (kinesin family member 23)
- KIF2C (kinesin family member 2C)
- KIFC1 (kinesin family member C1)
- KLK6 (kallikrein related peptidase 6)
- KMT2C (lysine methyltransferase 2C)
- LAMA1 (laminin subunit alpha 1)
- LAMC2 (laminin subunit gamma 2)
- LAPTM4A (lysosomal protein transmembrane 4 alpha)
- LCP1 (lymphocyte cytosolic protein 1)
- LGALS3BP (galectin 3 binding protein)
- LRRFIP1 (LRR binding FLII interacting protein 1)
- MAGEA12 (MAGE family member A12)
- MDM2 (MDM2 proto-oncogene)
- MEGF6 (multiple EGF like domains 6)
- MGLL (monoglyceride lipase)
- MORF4L2 (mortality factor 4 like 2)
- NALCN (sodium leak channel, non-selective)
- NCAM1 (neural cell adhesion molecule 1)
- NDFIP1 (Nedd4 family interacting protein 1)
- NDFIP2 (Nedd4 family interacting protein 2)
- NR4A1 (nuclear receptor subfamily 4 group A member 1)
- NR4A2 (nuclear receptor subfamily 4 group A member 2)
- OTC (ornithine transcarbamylase)
- PAG1 (phosphoprotein membrane anchor with glycosphingolipid microdomains 1)
- PHLDA3 (pleckstrin homology like domain family A member 3)
- PIMREG (PICALM interacting mitotic regulator)
- PIP (prolactin induced protein)
- PLD6 (phospholipase D family member 6)
- PLEK (pleckstrin)
- PLK1 (polo like kinase 1)
- PLXND1 (plexin D1)
- PPP1R2 (protein phosphatase 1 regulatory inhibitor subunit 2)
- PPP1R2B (PPP1R2 family member B)
- PRC1 (protein regulator of cytokinesis 1)
- PRG4 (proteoglycan 4)
- PRR11 (proline rich 11)
- QSOX1 (quiescin sulfhydryl oxidase 1)
- RACGAP1 (Rac GTPase activating protein 1)
- RNASE4 (ribonuclease A family member 4)
- RNF149 (ring finger protein 149)
- SEMA7A (semaphorin 7A (JohnMiltonHagen blood group))
- SERPINB8 (serpin family B member 8)
- SERPINE1 (serpin family E member 1)
- SERPINI1 (serpin family I member 1)
- SGO2 (shugoshin 2)
- SHCBP1 (SHC binding and spindle associated 1)
- SMTN (smoothelin)
- SPINT2 (serine peptidase inhibitor, Kunitz type 2)
- SUV39H1 (SUV39H1 histone lysine methyltransferase)
- TACC3 (transforming acidic coiled-coil containing protein 3)
- TAGLN (transgelin)
- TDG (thymine DNA glycosylase)
- THBS2 (thrombospondin 2)
- TIMP1 (TIMP metallopeptidase inhibitor 1)
- TIMP2 (TIMP metallopeptidase inhibitor 2)
- TIMP3 (TIMP metallopeptidase inhibitor 3)
- TK1 (thymidine kinase 1)
- TMEM263 (transmembrane protein 263)
- TMEM97 (transmembrane protein 97)
- TNFRSF10B (TNF receptor superfamily member 10b)
- TNFRSF12A (TNF receptor superfamily member 12A)
- TNFSF9 (TNF superfamily member 9)
- TOR2A (torsin family 2 member A)
- TP53 (tumor protein p53)
- TPM4 (tropomyosin 4)
- TPX2 (TPX2 microtubule nucleation factor)
- TROAP (trophinin associated protein)
- TSPYL2 (TSPY like 2)
- UBE2S (ubiquitin conjugating enzyme E2 S)
- UPP1 (uridine phosphorylase 1)
- VTN (vitronectin)
- XIRP2 (xin actin binding repeat containing 2)
- ZFAND2A (zinc finger AN1-type containing 2A)
- ZFP62 (ZFP62 zinc finger protein)
- ZNF304 (zinc finger protein 304)
- ZNF394 (zinc finger protein 394)
- ZNF775 (zinc finger protein 775)
- ZNF776 (zinc finger protein 776)

Down-regulated or lower (148):
ANKRD24, RRM2, NOL12, ANKMY2, PPP1R13B, SEMA4D, TACC1, CCDC102A, SNX8, NEK2, CACNB3, FYTTD1, CDCA4, RBM34, CRIPT, DDX49, CMAS, SOX12, ISG20L2, RITA1, EVPL, ZDHHC5, FAM161A, RBM28, PKD2,
FNDC3B, ERBB3, RGPD5, OTX1, CEP57, TPGS1, IQCJ-SCHIP1, DIAPH3, CCNF, CCDC137, COL6A2, CYP24A1, CCNA1, ESCO2, EHBP1, PEG10, ASF1B, SUCO, E2F1, SEMA6B, CLK2, PTPRD, BHLHA15, CLSPN, ZFAND5,
RCL1, DDX52, CKAP2L, ZNF518A, CARD10, RHOBTB3, ZNF616, UHMK1, SERPINC1, FBXO5, TMCC3, RRP36, PDE4A, KANK2, SPIN4, E2F8, CCNA2, NHS, PIP4P2, SRFBP1, FZD7, KLF2, ZNF799, RNF8, SPICE1,
ZNF7, PTK7, HYLS1, MTUS1, ZNF623, PPL, FEM1A, ZCCHC24, KMT5C, SENP1, RPS19BP1, BCAP29, EXO1, ATXN2, ZNF768, SGCE, PRELID3B, ESRP1, UTP14C, LIX1L, MID1IP1, SDC1, FSD1L, ZNF770, ATF7,
ODC1, ONECUT3, ZKSCAN1, TCEANC2, CCDC138, VIM, CCDC71, TOX2, CBFA2T2, ONECUT2, PDLIM2, BMS1, CEP152, MAZ, NIFK, ARL6IP6, TRIM9, LZTS2, MIIP, LCORL, PUM2, CEP78, PRR36, DDX10, FNIP1,
CDC25B, ZNF184, TNS2, CDK14, IL17RB, ENOX2, COX6B1, CXXC5, GBF1, KLHL23, PDCD11, SLC25A39, ZNF22, ADAM19, ATF6B, ZNF496, RGPD8, ZNRF1, CEBPB, CCDC170, MEX3C, CDCA7, NR1D2

Gene set: CHEMBL200403
